MGS590 Human myotube LPIN1 mutation TNF alpha plus IL 1 beta stimulation v healthy E-MEXP-3761
Homo sapiens, Enrichr library SysMyo Muscle Gene Sets

Study: E-MEXP-3761
Set type: genes differentially expressed in disease samples or models against controls
Resource: http://sys-myo.rhcloud.com/

Down-regulated or lower (84):
NUAK1 PODN STXBP5 SLC66A3 NAGA XPOT ALKBH8 SYNE3 MYO1D FBLIM1 ALPK2 CRYL1 MCM6 ROCK2 CDC42EP3 SULF2 CACNA1H PITRM1 AXL CYBRD1 LDB2 CEP78 RIOK1 FSD2 PLAU
EFNB2 NTF3 ZMAT3 IFITM2 ITGB5 TRIB3 CD302 FERRY3 LRIG3 INTS13 GUCA2B NT5DC3 SERTAD4 SESN2 PLXDC2 DUS1L ZNF280A KHDRBS3 FZD8 TLCD2 HES1 VSIR NHSL1 GOLM1 IGSF22
STOM LURAP1L ERFE TLN2 NID2 BCAR3 OLFML2B ACOX2 TMEM119 OSBPL10 SNHG8 GPR15 DLC1 RPF2 HACD1 TENM4 MYH13 PSPH WNT5B PXYLP1 LONRF1 CLIC3 RPL22 ASNS SIX2
MKNK2 SLC1A4 GPATCH4 PPAT PGAP4 SPATA20 COL21A1 ADAMTS15 RP1-170O19.14
